# ACTG1

Organism: Homo sapiens
Source: Harmonizome dataset CM4AI KOLF21J CRISPRi Gene Perturbation Atlas
Set type: gene perturbation
Association: gene-gene perturbation associations by differential expression of gene A following perturbation of gene B
Measurement: gene expression by RNA-seq

actin gamma 1. Actins are highly conserved proteins that are involved in various types of cell motility, and maintenance of the cytoskeleton. In vertebrates, three main groups of actin isoforms, alpha, beta and gamma have been identified. The alpha actins are found in muscle tissues and are a major constituent of the contractile apparatus. The beta and gamma actins co-exist in most cell types as components of the cytoskeleton, and as mediators of internal cell motility. Actin, gamma 1, encoded by this gene, is a cytoplasmic actin found in non-muscle cells. Mutations in this gene are associated with DFNA20/26, a subtype of autosomal dominant non-syndromic sensorineural progressive hearing loss. Alternative splicing results in multiple transcript variants.[provided by RefSeq, Jan 2011] (NCBI Entrez Gene Database, 71)

Increased expression (239):
SLC22A16, SPINK4, OR1A1, PDYN, OR2B6, UPB1, SIRPB2, CCDC62, PAX8, NFAM1, GPR21, KREMEN2, BSND, P2RY2, LOX, TMPRSS11F, HRH1, NFE2L3, NR1H4, SLC6A1, PI16, SERPINA10, SERPINA12, SLC23A3, PECAM1,
HCRTR2, PRDM12, PTGS1, AIRE, GYS2, GSTT2, TNFSF4, HES2, TLDC2, FGF9, PCDHGA11, GNRH2, MAGED4, SLC39A5, BSX, NOTUM, ZNF556, TDRD9, TMEM217, LCN12, CD68, CD69, F2, BTBD19, PRR20G,
CES4A, GBP2, RAX2, HTRA4, OR2T8, FOXN4, APOBEC3H, ABCC11, PROC, NHLH1, ERVW-1, SQOR, STRIT1, NOTCH2NLB, IFT70A, C17orf113, ZNF593OS, H3C13, SEPTIN12, TEX46, TRARG1, VSIR, TMEM40, MYEOV, FCMR,
NR1I2, SLPI, CCDC17, ARL5C, MTNR1B, ERLN, ZNF436, RLBP1, OR2A7, HBA2, BHLHA9, RSPH14, KCND3, SOAT2, PCDHGC4, ASZ1, TAS1R1, PTCHD3, ATP2B3, C1QTNF8, TBX3, ZAN, SLC22A14, POTEI, SPRN,
GABRP, KISS1, SMIM22, C17orf107, C6orf15, BMX, ISL2, HSPB9, PRSS56, LY9, CMPK2, PRR15L, CALR3, TBC1D28, DNAJC22, ANKRD20A1, IFIH1, CABP5, ARHGAP20, CNTF, SPATA4, CD52, TCP11X2, CLEC4C, GABRR1,
TBXA2R, C2CD4B, PCDHGA2, P2RY13, TRADD, LCNL1, CERKL, UBQLNL, CRYBB3, BPI, CAMK2B, LYL1, SLC6A17, APBB1IP, CTSW, FGF10, PIK3R6, MAPK8IP2, CEACAM20, MYADML2, EIF3CL, QRFP, CIB4, GDPGP1, LAMB3,
LMX1B, CLCNKA, GJC2, C4BPB, CNR1, TGM5, PCDH12, CDC14B, LRRC31, TAGLN, ANGPTL3, PHOX2A, CISH, DRC1, CSDC2, C16orf78, MLC1, TM6SF1, IAPP, PSPN, PTRH1, SMARCE1, BMP7, PFN1, BCAR3,
PAN3, FASTKD4, ALKBH6, CMPK1, ACTB, MASP1, IL17D, BTF3, LOXHD1, ELOVL1, STAMBPL1, CCNK, ARNT, HEPHL1, PDLIM3, PEX11A, MSMO1, NHP2, QTRT1, USP37, SLC27A4, PARVG, RIN2, ASGR2, RPL12,
WDR1, RGL1, ZNF732, FAM81A, KCNE5, ALKAL1, FUT3, MUSTN1, AGBL1, CD44, AFTPH, SLC26A3, GTF3C2, TMEM132D, IL11RA, NPL, TFRC, NDST2, BCLAF1, MKS1, SEC24D, GTF2IRD2B, SMIM10L2B, DENND1B, RAVER1,
RPL35, RPS6KA2, AP5Z1, FAM204A, PAIP2B, RCC1, PDGFRL, MYL9, CHRNE, FAM221A, R3HCC1, MEF2B, HEYL, RRAS

Decreased expression (114):
- GBGT1 (globoside alpha-1,3-N-acetylgalactosaminyltransferase 1 (FORS blood group))
- ACTG1 (actin gamma 1)
- KLHL34 (kelch like family member 34)
- ALDH1A2 (aldehyde dehydrogenase 1 family member A2)
- SLC1A3 (solute carrier family 1 member 3)
- ARMC5 (armadillo repeat containing 5)
- EFNA5 (ephrin A5)
- STX1A (syntaxin 1A)
- IGFLR1 (IGF like family receptor 1)
- ACKR4 (atypical chemokine receptor 4)
- FOS (Fos proto-oncogene, AP-1 transcription factor subunit)
- NOD2 (nucleotide binding oligomerization domain containing 2)
- BTK (Bruton tyrosine kinase)
- NAT16 (N-acetyltransferase 16 (putative))
- PRSS22 (serine protease 22)
- CLEC19A (C-type lectin domain containing 19A)
- LGALS9 (galectin 9)
- FAM90A1 (family with sequence similarity 90 member A1)
- HAS1 (hyaluronan synthase 1)
- TDRD1 (tudor domain containing 1)
- C2orf80 (chromosome 2 open reading frame 80)
- MOGAT3 (monoacylglycerol O-acyltransferase 3)
- MEI1 (meiotic double-stranded break formation protein 1)
- SRL (sarcalumenin)
- ADH4 (alcohol dehydrogenase 4 (class II), pi polypeptide)
- PCDHA1 (protocadherin alpha 1)
- ALOX15 (arachidonate 15-lipoxygenase)
- SERPINI2 (serpin family I member 2)
- SDS (serine dehydratase)
- H4C12 (H4 clustered histone 12)
- VWA3A (von Willebrand factor A domain containing 3A)
- ANKRD61 (ankyrin repeat domain 61)
- PCDHGA3 (protocadherin gamma subfamily A, 3)
- SPAAR (small regulatory polypeptide of amino acid response)
- CCDC152 (coiled-coil domain containing 152)
- TEX29 (testis expressed 29)
- RIIAD1 (regulatory subunit of type II PKA R-subunit domain containing 1)
- TIGD3 (tigger transposable element derived 3)
- H2BC17 (H2B clustered histone 17)
- MUC19 (mucin 19, oligomeric (gene/pseudogene))
- MVK (mevalonate kinase)
- COMMD3 (COMM domain containing 3)
- APCDD1L (APC down-regulated 1 like)
- PLP2 (proteolipid protein 2)
- WDR48 (WD repeat domain 48)
- PTPRG (protein tyrosine phosphatase receptor type G)
- CLDN20 (claudin 20)
- TEF (TEF transcription factor, PAR bZIP family member)
- CDK17 (cyclin dependent kinase 17)
- SLC19A1 (solute carrier family 19 member 1)
- SLC25A10 (solute carrier family 25 member 10)
- PCDHGA5 (protocadherin gamma subfamily A, 5)
- TGOLN2 (trans-golgi network protein 2)
- KLF12 (KLF transcription factor 12)
- MICA (MHC class I polypeptide-related sequence A)
- RASD2 (RASD family member 2)
- SLC1A2 (solute carrier family 1 member 2)
- IRF4 (interferon regulatory factor 4)
- CEP43 (centrosomal protein 43)
- FBXO43 (F-box protein 43)
- TSHR (thyroid stimulating hormone receptor)
- C8orf33 (chromosome 8 open reading frame 33)
- MON2 (MON2 regulator of endosome-to-Golgi trafficking)
- ZNF587 (zinc finger protein 587)
- PARD6B (par-6 family cell polarity regulator beta)
- PEX13 (peroxisomal biogenesis factor 13)
- MTERF2 (mitochondrial transcription termination factor 2)
- CFAP144 (cilia and flagella associated protein 144)
- ZNF70 (zinc finger protein 70)
- TEPSIN (TEPSIN adaptor related protein complex 4 accessory protein)
- IQCC (IQ motif containing C)
- MICALL2 (MICAL like 2)
- JAM2 (junctional adhesion molecule 2)
- GTF2I (general transcription factor IIi)
- GRHPR (glyoxylate and hydroxypyruvate reductase)
- COL1A1 (collagen type I alpha 1 chain)
- PRICKLE2 (prickle planar cell polarity protein 2)
- ZNF214 (zinc finger protein 214)
- CERCAM (cerebral endothelial cell adhesion molecule)
- LYSMD2 (LysM domain containing 2)
- GBA1 (glucosylceramidase beta 1)
- GSTM2 (glutathione S-transferase mu 2)
- ASNS (asparagine synthetase (glutamine-hydrolyzing))
- HEXB (hexosaminidase subunit beta)
- HEBP2 (heme binding protein 2)
- TPO (thyroid peroxidase)
- TRIM25 (tripartite motif containing 25)
- GRAMD2A (GRAM domain containing 2A)
- DNAJB6 (DnaJ heat shock protein family (Hsp40) member B6)
- SEC14L6 (SEC14 like lipid binding 6)
- C6orf132 (chromosome 6 open reading frame 132)
- PTPN11 (protein tyrosine phosphatase non-receptor type 11)
- CDK6 (cyclin dependent kinase 6)
- P2RY11 (purinergic receptor P2Y11)
- EZR (ezrin)
- ZXDB (zinc finger X-linked duplicated B)
- NATD1 (N-acetyltransferase domain containing 1)
- CCR10 (C-C motif chemokine receptor 10)
- ABO (ABO, alpha 1-3-N-acetylgalactosaminyltransferase and alpha 1-3-galactosyltransferase)
- CD164L2 (CD164 molecule like 2)
- SPDYE16 (speedy/RINGO cell cycle regulator family member E16)
- RINL (Ras and Rab interactor like)
- RPP38 (ribonuclease P/MRP subunit p38)
- TBC1D24 (TBC1 domain family member 24)
- CCDC28A (coiled-coil domain containing 28A)
- REPIN1 (replication initiator 1)
- FANCC (FA complementation group C)
- RSPH3 (radial spoke head 3)
- TUT7 (terminal uridylyl transferase 7)
- RBM10 (RNA binding motif protein 10)
- G2E3 (G2/M-phase specific E3 ubiquitin protein ligase)
- LIX1L (limb and CNS expressed 1 like)
- PPFIA1 (PPFI scaffold protein A1)
- PIBF1 (progesterone immunomodulatory binding factor 1)
